Organism: Homo sapiens
Source: Harmonizome dataset LINCS L1000 CMAP CRISPR Knockout Consensus Signatures
Set type: gene perturbation
Association: gene-gene associations by differential expression of gene A following perturbation of gene B
Measurement: gene expression by L1000 assay

Increased expression (250):
S100A7, S100A9, S100A8, MAP7, MEIS1, PCCB, SLC27A2, AEBP1, CPA3, TYMS, AKR1B10, PCNA, S100A12, MPO, ZNF185, TCN1, DLD, ANXA6, CLC, SERPINB3, CYTL1, TMEM45A, PCLAF, PXMP2, GREM1,
SERPINE2, SLC24A3, IDH2, CYFIP2, SLC1A1, XPO7, SERPINB4, MEIS2, GPX3, NME4, GYG1, CA12, PRG2, NUSAP1, GRIA2, SMAD3, CLU, CHST15, CETN2, TST, RXYLT1, CRISP3, CCNB2, NME1, CCDC47,
NR2F1, DDX42, ACAT1, DNAJC12, LAMP5, HTRA1, TOB1, CPE, SEPTIN9, ODC1, WFDC1, SPARC, METRN, SLC39A14, NPY1R, AKR7A2, CXCL12, CNN1, KANK2, ABHD2, CANT1, CELSR2, IL1B, SLC25A37, DCXR,
GINS2, ACTA2, LXN, CAST, TIMM9, PLN, CPS1, CA2, IMPDH2, G3BP1, PFKM, NSDHL, HBD, TNC, SORBS1, CEMIP, BACE2, KRT1, NEBL, GPM6A, ARG1, LTA4H, WWC1, BASP1, MATN2,
ZFP36L1, PSMC5, PDE10A, PBX1, PRIM1, FOXF1, COL4A6, PRKAG2, BAX, SSX2IP, PYCR1, CCND2, FERMT1, ARHGEF10, PTPRN2, DCUN1D4, SYBU, SLITRK5, CYP4F3, GAS1, PKIG, TCF21, CALD1, AHSP, SLC39A4,
MGAM, PARVA, LTBP1, GALNT14, CERK, TBC1D9B, RRM2, LRBA, WFS1, TBXA2R, CHGB, IRAK1, NFASC, LAGE3, FKBP10, SFRP1, ATP2A3, LOXL2, MSLN, TBC1D1, SEMA3F, PLAT, PRRC1, TSEN2, CLGN,
TRPS1, LMNB1, MCM6, TNS3, PPP1R3C, MARCKSL1, MYH11, CDC7, MAP3K5, RAD23B, HMBS, SIK1, VDAC1, IK, HIGD2A, COTL1, SLC25A15, RPA3, DPP6, WT1, PRKCA, ALDH3A1, KLK7, PPP3CA, BIRC5,
VCAN, SLC35E2B, MMP16, CSPG4, MUC5AC, GMPS, CBX5, SLC2A5, THG1L, AGPAT5, NHP2, FASN, ATP5MC1, LRRN3, SEC61A1, SRGN, IGLL1, LSM6, DEFA4, HPGD, KCNH2, CUTA, SLC16A6, PIK3CB, TK1,
TGFB1I1, GPD1L, CACNB2, TDO2, L1CAM, MN1, GBP2, HOXA5, GOLT1B, PRKACB, PI3, CNTN1, SPCS3, DAP, ELOVL6, TMEM158, FZD7, SEC14L1, MPRIP, STUB1, PDGFA, FUT1, TXNDC15, PIP5K1B, BAALC,
RFC5, CDH10, NELL2, ADAMTS3, S100A14, CBR3, LRRC59, RNASE2, SLC4A1, BMERB1, UBE2C, EMD, NOSIP, SQOR, OGFOD3, FOXK2, S100P, DLEU1, ROBO1, DIAPH1, HOMER2, DET1, GRAMD1C, FHL1, IFRD2

Decreased expression (250):
HSPA1A, IFI27, MMP7, ID2, IFI44L, CXCL2, HACD3, PLAAT3, IL32, TNFSF10, EGR1, TSPAN8, CCL20, DLK1, HSPB1, ITGA6, BIK, KLF6, NRN1, EPHX1, ATF3, ST6GALNAC2, MET, WFDC2, DSP,
CRABP1, ISG15, KRT7, GABRP, LSM5, IFNGR1, PLAAT4, IFIH1, POLR2D, GADD45A, MMP12, CLEC2B, MSX1, TAGLN2, MX1, CXCL14, IGFBP2, CEBPB, LGR5, TUBB2A, MYBPC1, IFITM1, FKBP1B, ABCA8, HSPE1,
TMEM176B, GLS, ZNF430, SORBS2, TUBB2B, CAPG, MAFF, CTNNAL1, H2AC6, LY75, NIBAN1, LAMP3, REL, ADH1B, KIF14, RC3H2, LY96, SERPING1, XAF1, USP18, CALR, MT1M, ARGLU1, CXCL1, IDO1,
TSC22D2, CPM, ALB, IFI44, ZNF22, TARP, CMAHP, SFTPB, CAPN3, HOXC10, SOWAHC, TNNC1, PDLIM4, ALDH1A1, CHAC1, MAGOH, LYST, YWHAE, SEC62, MT1E, ZNF281, EPS8, GSTP1, MX2, RNASE1,
STEAP1, ETS1, PLS3, ANKRD10, NEDD9, PMAIP1, SPINK1, ZNF91, GNLY, RBMS1, HNMT, LYN, BAMBI, BST2, CYP1B1, DYNC1I1, FABP4, SAMD9, TSPAN1, CP, RTN2, SV2C, IFIT3, KMT5B, LAMC2,
H2BC12, CXCR4, CXCL13, CFI, SMAD7, KRT19, ACTA1, EMP1, TPD52, PSMB8, HSPH1, KLF4, RUFY3, CLEC3B, KRT18, HCK, S100A2, SFTPC, DDIT3, ATF2, MEST, ITGAM, ENAH, RBM48, TACSTD2,
HERC6, GSN, RNF19B, PLIN2, PARP12, SAV1, BIRC3, IFI6, CD52, MECOM, FRMD4B, TSPYL5, MARCHF7, CXCL8, IFIT1, IPO13, GAL, POSTN, AKR1C2, CLIC2, TBX3, NUPR1, KRT15, IRF1, PDE4DIP,
TBL1XR1, HOXC6, CFB, SKIC8, DCLK1, NFE2L2, TCTA, SECISBP2L, ZNF83, MBL2, RIGI, EIF5A, RSAD2, CHIC2, DCK, CCNB1, PPP2R5E, TCEAL9, LIMCH1, TMBIM1, RBM26, UBE2S, RAD21, SLC7A11, OAS2,
ZNF195, CAV2, CCDC86, S100A11, SRSF11, TPST2, GPBP1L1, LUM, NUDT4, DENND1B, CTSH, HIPK3, CGRRF1, CDC37L1, NDFIP1, LPAR1, APOBEC3G, CXCL3, NKX2-1, TMEM176A, TBC1D4, SCGB1D2, MTA1, USP47, ECHDC2,
HP, CRK, MXRA7, UFD1, ITPR3, CYP27A1, BEX4, ADRB2, S100A6, C4BPA, KRT17, DOCK9, EFNA1, SOX17, IRF9, ZNF43, GPNMB, CYP2B6, MBNL2, C2CD2, CLDN4, TAC1, LARP6, BIRC2, RUNX3

Gene list: DOLK
dolichol kinase. The protein encoded by this gene catalyzes the CTP-mediated phosphorylation of dolichol, and is involved in the synthesis of Dol-P-Man, which is an essential glycosyl carrier lipid for C- and O-mannosylation, N- and O-linked glycosylation of proteins, and for the biosynthesis of glycosyl phosphatidylinositol anchors in endoplasmic reticulum. Mutations in this gene are associated with dolichol kinase deficiency.[provided by RefSeq, Apr 2010] (NCBI Entrez Gene Database, 22845)
Link: https://ncbi.nlm.nih.gov/gene/22845
